BLZ-945
Homo sapiens, Enrichr library Proteomics Drug Atlas 2023

Set type: proteins whose abundance changes after treatment with a compound
Resource: https://www.nature.com/articles/s41587-022-01539-0

Up-regulated or higher (145):
- ABRACL (ABRA C-terminal like)
- ACTN4 (actinin alpha 4)
- ACY1 (aminoacylase 1)
- ADAT2 (adenosine deaminase tRNA specific 2)
- ADPRH (ADP-ribosylarginine hydrolase)
- ALAS1 (5'-aminolevulinate synthase 1)
- AMMECR1L (AMMECR1 like)
- ATP6V0D1 (ATPase H+ transporting V0 subunit d1)
- ATP9A (ATPase phospholipid transporting 9A)
- BANF1 (barrier to autointegration nuclear assembly factor 1)
- BLZF1 (basic leucine zipper nuclear factor 1)
- BRCA2 (BRCA2 DNA repair associated)
- BRD8 (bromodomain containing 8)
- CALM2 (calmodulin 2)
- CD99 (CD99 molecule (Xg blood group))
- CDKN3 (cyclin dependent kinase inhibitor 3)
- CEP290 (centrosomal protein 290)
- CES3 (carboxylesterase 3)
- CLTA (clathrin light chain A)
- COMMD9 (COMM domain containing 9)
- COPS4 (COP9 signalosome subunit 4)
- COX11 (cytochrome c oxidase copper chaperone COX11)
- COX5A (cytochrome c oxidase subunit 5A)
- CSTF2T (cleavage stimulation factor subunit 2 tau variant)
- CTSL (cathepsin L)
- CYB5A (cytochrome b5 type A)
- CYP4F11 (cytochrome P450 family 4 subfamily F member 11)
- DCTN2 (dynactin subunit 2)
- DCTPP1 (dCTP pyrophosphatase 1)
- DNPEP (aspartyl aminopeptidase)
- DOHH (deoxyhypusine hydroxylase)
- DXO (decapping exoribonuclease)
- EHF (ETS homologous factor)
- EIF3K (eukaryotic translation initiation factor 3 subunit K)
- ELF2 (E74 like ETS transcription factor 2)
- ENOSF1 (enolase superfamily member 1)
- ENOX1 (ecto-NOX disulfide-thiol exchanger 1)
- ERH (ERH mRNA splicing and mitosis factor)
- ESYT2 (extended synaptotagmin 2)
- EWSR1 (EWS RNA binding protein 1)
- FHL3 (four and a half LIM domains 3)
- FUNDC1 (FUN14 domain containing 1)
- GALNT14 (polypeptide N-acetylgalactosaminyltransferase 14)
- GCLC (glutamate-cysteine ligase catalytic subunit)
- GCSH (glycine cleavage system protein H)
- GFOD2 (Gfo/Idh/MocA-like oxidoreductase domain containing 2)
- GNB1 (G protein subunit beta 1)
- HGH1 (HGH1 cochaperone)
- HINT2 (histidine triad nucleotide binding protein 2)
- HINT3 (histidine triad nucleotide binding protein 3)
- HMOX1 (heme oxygenase 1)
- HSBP1 (heat shock factor binding protein 1)
- JPT1 (Jupiter microtubule associated homolog 1)
- KLF4 (KLF transcription factor 4)
- LGALS1 (galectin 1)
- LMTK2 (lemur tail kinase 2)
- LZIC (leucine zipper and CTNNBIP1 domain containing)
- MAGEA6 (MAGE family member A6)
- MAU2 (MAU2 sister chromatid cohesion factor)
- MAZ (MYC associated zinc finger protein)
- MCFD2 (multiple coagulation factor deficiency 2, ER cargo receptor complex subunit)
- MFHAS1 (multifunctional ROCO family signaling regulator 1)
- MGST3 (microsomal glutathione S-transferase 3)
- MRPL12 (mitochondrial ribosomal protein L12)
- MXRA7 (matrix remodeling associated 7)
- MYL6 (myosin light chain 6)
- MYT1 (myelin transcription factor 1)
- NABP2 (nucleic acid binding protein 2)
- NBEA (neurobeachin)
- NDUFAB1 (NADH:ubiquinone oxidoreductase subunit AB1)
- NDUFV2 (NADH:ubiquinone oxidoreductase core subunit V2)
- NEK4 (NIMA related kinase 4)
- NFU1 (NFU1 iron-sulfur cluster scaffold)
- NR1D1 (nuclear receptor subfamily 1 group D member 1)
- NR2F2 (nuclear receptor subfamily 2 group F member 2)
- NTHL1 (nth like DNA glycosylase 1)
- NUCB1 (nucleobindin 1)
- NUP62 (nucleoporin 62)
- ONECUT3 (one cut homeobox 3)
- PAFAH1B2 (platelet activating factor acetylhydrolase 1b catalytic subunit 2)
- PAFAH1B3 (platelet activating factor acetylhydrolase 1b catalytic subunit 3)
- PAQR7 (progestin and adipoQ receptor family member 7)
- PCGF5 (polycomb group ring finger 5)
- PCSK5 (proprotein convertase subtilisin/kexin type 5)
- PEX19 (peroxisomal biogenesis factor 19)
- PFDN1 (prefoldin subunit 1)
- PGLS (6-phosphogluconolactonase)
- PHACTR2 (phosphatase and actin regulator 2)
- PKM (pyruvate kinase M1/2)
- PLAAT3 (phospholipase A and acyltransferase 3)
- POLR2K (RNA polymerase II, I and III subunit K)
- POLR2M (RNA polymerase II subunit M)
- POP5 (POP5 ribonuclease P/MRP subunit)
- PPARD (peroxisome proliferator activated receptor delta)
- PSRC1 (proline and serine rich coiled-coil 1)
- RNF126 (ring finger protein 126)
- RNF220 (ring finger protein 220)
- RPE (ribulose-5-phosphate-3-epimerase)
- RPLP1 (ribosomal protein lateral stalk subunit P1)
- RPLP2 (ribosomal protein lateral stalk subunit P2)
- SBNO2 (strawberry notch homolog 2)
- SERPINC1 (serpin family C member 1)
- SGTA (small glutamine rich tetratricopeptide repeat co-chaperone alpha)
- SIVA1 (SIVA1 apoptosis inducing factor)
- SLC7A11 (solute carrier family 7 member 11)
- SMAD1 (SMAD family member 1)
- SPATA13 (spermatogenesis associated 13)
- SPC24 (SPC24 component of NDC80 kinetochore complex)
- SRI (sorcin)
- SRXN1 (sulfiredoxin 1)
- STAMBPL1 (STAM binding protein like 1)
- STARD7 (StAR related lipid transfer domain containing 7)
- STK16 (serine/threonine kinase 16)
- SUPT3H (SPT3 homolog, SAGA and STAGA complex component)
- TIMCC (TIM double twin CX3C motif chaperone)
- TK2 (thymidine kinase 2)
- TMEM200A (transmembrane protein 200A)
- TMEM68 (transmembrane protein 68)
- TMEM87B (transmembrane protein 87B)
- TMSB10 (thymosin beta 10)
- TMTC2 (transmembrane O-mannosyltransferase targeting cadherins 2)
- TNNC2 (troponin C2, fast skeletal type)
- TRAF2 (TNF receptor associated factor 2)
- TRIM44 (TRIM family member 44)
- TRMT112 (tRNA methyltransferase activator subunit 11-2)
- TTC3 (tetratricopeptide repeat domain 3)
- TTN (titin)
- TXN2 (thioredoxin 2)
- UBE2NL (ubiquitin conjugating enzyme E2 N like (gene/pseudogene))
- UBQLN2 (ubiquilin 2)
- UBXN8 (UBX domain protein 8)
- UNC13C (unc-13 homolog C)
- UQCRH (ubiquinol-cytochrome c reductase hinge protein)
- USP38 (ubiquitin specific peptidase 38)
- USP48 (ubiquitin specific peptidase 48)
- VEZF1 (vascular endothelial zinc finger 1)
- VPS28 (VPS28 subunit of ESCRT-I)
- XYLB (xylulokinase)
- YDJC (YdjC chitooligosaccharide deacetylase homolog)
- ZBTB39 (zinc finger and BTB domain containing 39)
- ZNF280B (zinc finger protein 280B)
- ZNF428 (zinc finger protein 428)
- ZNF749 (zinc finger protein 749)
- ZNF776 (zinc finger protein 776)
- ZNRD2 (zinc ribbon domain containing 2)

Down-regulated or lower (144):
- ABCD1 (ATP binding cassette subfamily D member 1)
- ABHD3 (abhydrolase domain containing 3, phospholipase)
- ACBD5 (acyl-CoA binding domain containing 5)
- ACSL6 (acyl-CoA synthetase long chain family member 6)
- AGAP2 (ArfGAP with GTPase domain, ankyrin repeat and PH domain 2)
- ALPK3 (alpha kinase 3)
- AMPD1 (adenosine monophosphate deaminase 1)
- ANK2 (ankyrin 2)
- ANO8 (anoctamin 8)
- AP4E1 (adaptor related protein complex 4 subunit epsilon 1)
- APPBP2 (amyloid beta precursor protein binding protein 2)
- ARHGAP27 (Rho GTPase activating protein 27)
- ARHGEF17 (Rho guanine nucleotide exchange factor 17)
- ARL6IP1 (ARL6 interacting reticulophagy regulator 1)
- ATAT1 (alpha tubulin acetyltransferase 1)
- ATG13 (autophagy related 13)
- B4GALT7 (beta-1,4-galactosyltransferase 7)
- BAHCC1 (BAH domain and coiled-coil containing 1)
- BCLAF3 (BCLAF1 and THRAP3 family member 3)
- C1GALT1 (core 1 synthase, glycoprotein-N-acetylgalactosamine 3-beta-galactosyltransferase 1)
- C2CD2L (C2CD2 like)
- CARMIL2 (capping protein regulator and myosin 1 linker 2)
- CASP9 (caspase 9)
- CCDC97 (coiled-coil domain containing 97)
- CD63 (CD63 molecule)
- CETN1 (centrin 1)
- CLASP1 (cytoplasmic linker associated protein 1)
- CLSTN1 (calsyntenin 1)
- CMC1 (C-X9-C motif containing 1)
- CNST (consortin, connexin sorting protein)
- CPPED1 (calcineurin like phosphoesterase domain containing 1)
- DHRS11 (dehydrogenase/reductase 11)
- DIPK2A (divergent protein kinase domain 2A)
- DMTN (dematin actin binding protein)
- DNAH12 (dynein axonemal heavy chain 12)
- DTWD2 (DTW motif tRNA-uridine aminocarboxypropyltransferase 2)
- DUOX1 (dual oxidase 1)
- ENPP5 (ectonucleotide pyrophosphatase/phosphodiesterase family member 5)
- ERCC6 (ERCC excision repair 6, chromatin remodeling factor)
- EVL (Enah/Vasp-like)
- FANCL (FA complementation group L)
- FRS2 (fibroblast growth factor receptor substrate 2)
- FUNDC2 (FUN14 domain containing 2)
- FUT1 (fucosyltransferase 1 (H blood group))
- GALNT11 (polypeptide N-acetylgalactosaminyltransferase 11)
- GIGYF1 (GRB10 interacting GYF protein 1)
- HIVEP2 (HIVEP zinc finger 2)
- HNRNPU (heterogeneous nuclear ribonucleoprotein U)
- HOMEZ (homeobox and leucine zipper encoding)
- ICAM5 (intercellular adhesion molecule 5)
- IFNGR1 (interferon gamma receptor 1)
- ILRUN (inflammation and lipid regulator with UBA-like and NBR1-like domains)
- INO80B (INO80 complex subunit B)
- ITGAM (integrin subunit alpha M)
- JMJD4 (jumonji domain containing 4)
- KIF16B (kinesin family member 16B)
- KLC1 (kinesin light chain 1)
- KMT2B (lysine methyltransferase 2B)
- KPNA5 (karyopherin subunit alpha 5)
- LAMA3 (laminin subunit alpha 3)
- LAPTM4A (lysosomal protein transmembrane 4 alpha)
- LEPROTL1 (leptin receptor overlapping transcript like 1)
- METTL9 (methyltransferase 9, His-X-His N1(pi)-histidine)
- MFSD6 (major facilitator superfamily domain containing 6)
- MMGT1 (membrane magnesium transporter 1)
- MSANTD2 (Myb/SANT DNA binding domain containing 2)
- MTERF1 (mitochondrial transcription termination factor 1)
- MTRF1L (mitochondrial translation release factor 1 like)
- MYO9A (myosin IXA)
- NDFIP2 (Nedd4 family interacting protein 2)
- NEIL3 (nei like DNA glycosylase 3)
- NIPA1 (NIPA magnesium transporter 1)
- NR1H2 (nuclear receptor subfamily 1 group H member 2)
- OGFRL1 (opioid growth factor receptor like 1)
- OSBPL5 (oxysterol binding protein like 5)
- PANK3 (pantothenate kinase 3)
- PCSK9 (proprotein convertase subtilisin/kexin type 9)
- PFKFB4 (6-phosphofructo-2-kinase/fructose-2,6-biphosphatase 4)
- PIP (prolactin induced protein)
- PIP5K1C (phosphatidylinositol-4-phosphate 5-kinase type 1 gamma)
- PLEKHG6 (pleckstrin homology and RhoGEF domain containing G6)
- PLEKHN1 (pleckstrin homology domain containing N1)
- POLR1D (RNA polymerase I and III subunit D)
- PPIE (peptidylprolyl isomerase E)
- PPP2R3A (protein phosphatase 2 regulatory subunit B''alpha)
- PRDM15 (PR/SET domain 15)
- PRKRIP1 (PRKR interacting protein 1)
- PROS1 (protein S)
- PXK (PX domain containing serine/threonine kinase like)
- PYGM (glycogen phosphorylase, muscle associated)
- QPCTL (glutaminyl-peptide cyclotransferase like)
- RAB29 (RAB29, member RAS oncogene family)
- RAB30 (RAB30, member RAS oncogene family)
- RAD54L (RAD54 like)
- RASSF7 (Ras association domain family member 7)
- RBM23 (RNA binding motif protein 23)
- RFWD3 (ring finger and WD repeat domain 3)
- RIC1 (RIC1 partner of RAB6A GEF complex)
- RXRA (retinoid X receptor alpha)
- SCAPER (S-phase cyclin A associated protein in the ER)
- SEPTIN5 (septin 5)
- SESN2 (sestrin 2)
- SETD6 (SET domain containing 6, protein lysine methyltransferase)
- SGPP1 (sphingosine-1-phosphate phosphatase 1)
- SLC25A28 (solute carrier family 25 member 28)
- SLC26A2 (solute carrier family 26 member 2)
- SLC35A1 (solute carrier family 35 member A1)
- SLC9A1 (solute carrier family 9 member A1)
- SMPD1 (sphingomyelin phosphodiesterase 1)
- SNCA (synuclein alpha)
- SPPL2B (signal peptide peptidase like 2B)
- STRIP2 (striatin interacting protein 2)
- SYTL4 (synaptotagmin like 4)
- TAF1D (TATA-box binding protein associated factor, RNA polymerase I subunit D)
- TAF8 (TATA-box binding protein associated factor 8)
- TEAD2 (TEA domain transcription factor 2)
- TEAD3 (TEA domain transcription factor 3)
- TENM2 (teneurin transmembrane protein 2)
- TMCC3 (transmembrane and coiled-coil domain family 3)
- TMCO4 (transmembrane and coiled-coil domains 4)
- TMEM115 (transmembrane protein 115)
- TMEM160 (transmembrane protein 160)
- TMEM222 (transmembrane protein 222)
- TNFRSF12A (TNF receptor superfamily member 12A)
- TOMM40L (translocase of outer mitochondrial membrane 40 like)
- TRIM35 (tripartite motif containing 35)
- TRMT2B (tRNA methyltransferase 2B)
- TRPM7 (transient receptor potential cation channel subfamily M member 7)
- TSR2 (TSR2 ribosome maturation factor)
- UBTD2 (ubiquitin domain containing 2)
- VAMP4 (vesicle associated membrane protein 4)
- VSIR (V-set immunoregulatory receptor)
- WASHC2C (WASH complex subunit 2C)
- WDR25 (WD repeat domain 25)
- WDSUB1 (WD repeat, sterile alpha motif and U-box domain containing 1)
- WNT16 (Wnt family member 16)
- XBP1 (X-box binding protein 1)
- ZCCHC10 (zinc finger CCHC-type containing 10)
- ZFP62 (ZFP62 zinc finger protein)
- ZNF354A (zinc finger protein 354A)
- ZNF518B (zinc finger protein 518B)
- ZNF771 (zinc finger protein 771)
- ZRSR2 (zinc finger CCCH-type, RNA binding motif and serine/arginine rich 2)
- ZZZ3 (zinc finger ZZ-type containing 3)
